Set: SA-102695
Species: Homo sapiens
Database: Harmonizome dataset LINCS L1000 CMAP Chemical Perturbation Consensus Signatures
Set type: small molecule perturbation
Association: gene-small molecule associations by differential expression of gene following small molecule perturbation
Measurement: gene expression by L1000 assay

Increased expression (2):
CSRP1, RPS4Y1

Decreased expression (2):
LSM5, TLK2
